BRD-K49010888_-666_HEPG2_6.0_h_10.0_um
Homo sapiens, Harmonizome dataset LINCS L1000 CMAP Signatures of Differentially Expressed Genes for Small Molecules

Set type: small molecule perturbation
Association: gene-small molecule associations by differential expression of gene following small molecule perturbation
Measurement: gene expression by L1000 assay

Increased expression (78):
SRC, COL15A1, 1060P11.3, PLAU, COMP, BHLHE41, ATM, BIK, HSPA6, H2BC8, TMT1A, FCER1G, CTSH, CD14, SERPINF1, FAIM, CCDC92, GATM, SRD5A1, IGFBP5, MT1E, FCGBP, RGCC, NT5E, COL11A1,
CTSB, NUPR1, EIF2S3, MME, CDKN1B, MCAM, FRZB, SCGB2A1, PROM1, SLC2A10, SOX9, GOLGA8H, CYP1B1, RUBCNL, SCNN1A, CHN2, NPC1, H1-0, GALNT12, EVI2A, CD24, DDIT4, OLFML3, IFITM1, C1QB,
FOXO4, MXRA5, CD163, SESN1, DDIT3, PADI2, CHST15, ENPP1, SCGB1D2, NLGN4X, HERPUD1, GPRC5B, ANGPTL2, MMP9, TRIM2, MAP2K6, CRABP2, CRABP1, KRT81, CD93, ARHGEF2, EFHD1, PLAAT3, UGT2B28, VTCN1,
PNMA8A, LPAR6, QPRT

Decreased expression (30):
TMOD1, ODC1, LYPD1, HPGD, RFTN1, TRIB2, HOPX, CDC42EP4, YTHDF1, FASTKD5, TCIM, CDC25A, TLR4, MAGEA6, POSTN, COL4A5, GAL, MAGEA3, LSR, MBOAT7, CDH2, RAD23B, TENT5A, POLD4, CASP7,
MAGEA1, MSLN, RGS4, NOP16, CANT1
